PTEN
Homo sapiens, Harmonizome dataset LINCS L1000 CMAP CRISPR Knockout Consensus Signatures

phosphatase and tensin homolog. This gene was identified as a tumor suppressor that is mutated in a large number of cancers at high frequency. The protein encoded by this gene is a phosphatidylinositol-3,4,5-trisphosphate 3-phosphatase. It contains a tensin like domain as well as a catalytic domain similar to that of the dual specificity protein tyrosine phosphatases. Unlike most of the protein tyrosine phosphatases, this protein preferentially dephosphorylates phosphoinositide substrates. It negatively regulates intracellular levels of phosphatidylinositol-3,4,5-trisphosphate in cells and functions as a tumor suppressor by negatively regulating AKT/PKB signaling pathway. The use of a non-canonical (CUG) upstream initiation site produces a longer isoform that initiates translation with a leucine, and is thought to be preferentially associated with the mitochondrial inner membrane. This longer isoform may help regulate energy metabolism in the mitochondria. A pseudogene of this gene is found on chromosome 9. Alternative splicing and the use of multiple translation start codons results in multiple transcript variants encoding different isoforms. [provided by RefSeq, Feb 2015] (NCBI Entrez Gene Database, 5728)

Link: https://ncbi.nlm.nih.gov/gene/5728
Set type: gene perturbation
Association: gene-gene associations by differential expression of gene A following perturbation of gene B
Measurement: gene expression by L1000 assay

Increased expression (250):
NFATC3, SCGB2A2, XIC, CXCL8, SCGB1D2, CRABP2, CD40, KRT15, CXCL1, PUF60, FABP4, MSX1, CXCL5, CCL20, MYBPC1, GOLGA8A, CEBPA, ACTA1, MMP7, COL15A1, CXCL6, AQP3, SCUBE2, SGK1, GABRP,
AZGP1, SYNM, OXTR, NR4A2, CA2, FHOD3, KRT23, SERPINB4, RTN2, MMP3, TFF1, TFAP2C, GOLM1, EGR3, USP7, CTSG, KRT17, YBX3, FZD10, SCGB2A1, WNT5A, ELANE, PRAME, MCM2, LTF,
TTN, DES, NXF1, SFRP1, VTCN1, ALDH1A2, PCSK5, HSPA1A, DDX3X, MPO, LY6D, ACTG2, CALML5, UCP2, SRSF6, G0S2, ALDH3B2, TNC, RGCC, FMOD, RNASE2, TNNC2, CYTH1, JAK1, DMD,
MXI1, LRP4, APOD, OLFM1, PIP, AHNAK, TGFBR3, SERPINA3, ZBTB35, GLA, HOMER1, KLHL41, MICB, NTS, CALML3, SLC43A3, YES1, DIO2, CRISP3, PDE4B, ACTC1, LGALS13, KYNU, ANXA3, IL6,
PDZK1IP1, IGF2BP3, BEX3, NTRK2, PSAT1, HSPA4, AMDHD2, HSPA9, SLC39A6, ARNT2, HSPB8, AKR1B10, MPPED2, COL4A5, PTGS2, GCNT3, DSG1, CXCL14, KLF4, HNRNPM, OSR2, VCP, CSGALNACT1, RAI2, FNBP4,
ZC3HAV1, HBB, LRIG1, FNDC3B, TBX3, EDN3, PLAT, ZDHHC6, UPF3B, RBMS1, GREB1, PRG2, STC1, GPC3, STC2, RRP12, FUS, HOXC6, OGN, FKBP4, TCN1, IL27RA, SCRIB, GOLGB1, SERPINB3,
PTCH1, LAMA2, SMPX, ELAPOR1, ADAMTS5, DKK2, BAG3, TSPYL5, NES, RBM39, HSPE1, MYL2, TNNI2, MAFB, PKIA, LRRFIP1, FLNA, CSRP3, CEACAM1, MYH3, HBEGF, SLIT2, CHD7, GAPDH, WDR59,
ESR1, HSPA4L, ZNF750, TP63, CYP26B1, MYOM2, ENTREP1, MYOT, SLC39A14, FABP7, IRS2, ATP1A1, NINJ1, AKR1B1, CLIP1, KRT2, HNRNPA1, GAD1, MATN2, FOXE1, LPP, MTUS1, FZD7, CRYAB, CYP4B1,
SF3B1, RPL10, AZU1, DLD, NOLC1, TAX1BP1, NOVA1, MYH2, ATP2A2, NAV2, FNBP1, CXCL3, TM4SF20, MSL1, RYR1, WNT4, KRT14, FCGBP, BIRC3, EIF5, CD55, DHX9, EIF6, COL1A1, THBS4,
CHD9, PUM1, IFI16, MYO6, NOD2, PNN, IL32, MXRA5, ACADVL, FGFR1, NR5A1, NBPF10, ORC1, U2AF1, SOAT1, ARGLU1, PTPN2, KDM3A, KIF14, FBXL12, SERPINB9, CKM, S100A7, TNNC1, EGR2

Decreased expression (249):
RPS4Y1, ADIRF, FGFR3, EIF1AY, KDM5D, HTRA1, RNASE1, CXCL9, VCAM1, JCHAIN, PDGFC, ARPP19, FN1, WDR7, RHOB, SNX7, PRDX4, C1QA, THBS1, C1QB, FEZ1, FKBP1B, GUCY1A1, EPHX1, ID1,
METRN, TRIB2, DEPP1, PTK2B, CA12, TIMP3, LPAR1, DPYSL2, THBS2, IFITM1, PLS3, CXCL10, MAP7, GALNT1, LMO3, HMGB3, TPSAB1, GNG10, SAMSN1, NCDN, IFI6, SCNN1A, TMT1A, FUCA1, SLC14A1,
CD163, EVI2A, RGS4, CREBL2, RGS1, AOC1, AMIGO2, DYNLL1, PTPRD, PTGDS, UQCR11, FIS1, ZNF652, MS4A4A, TMEM176A, NPEPL1, MAMLD1, TSPAN13, CTSD, SMAD7, RPS27L, COX7A2, AKR7A2, COPE, TCTA,
TMEM176B, GNAS, AUTS2, SMURF2, GPX1, PTK2, MS4A6A, CD9, PHYH, BSG, NDUFB1, ITGB4, TNS3, PCNA, SERPINI1, SSBP2, TMEM106B, RRAS, AK1, PNMA2, TIMM8B, OAS2, PPDPF, ZNF91, WASHC4,
ADH5, UBE2L6, PPP1R3C, ADAMTS1, RCAN2, ICAM2, CCDC85B, ATP5MF, HILPDA, CENPU, GPRC5A, TMEM47, MRPS33, CASP2, DPM3, IGFBP6, AKR7A3, TIPRL, MCOLN1, ACAT1, C1orf54, ICA1, IPO13, CDC20, SCD,
MRPL40, ZNF329, SPINK2, AKT3, CRYL1, VSIG4, CADM1, TRIM22, ST18, COX7B, COMT, C11orf68, SUGCT, NUPR1, PSMF1, BGN, TP53I3, TPGS2, GZMK, TNFSF4, ID2, ASPA, GLUL, NDUFA3, CHN2,
NR2F1, SLC39A8, AKR1C3, CTNND1, NEBL, NOX1, DIPK1A, IFIT5, STK39, TIMM9, AASDHPPT, SOD3, AHR, CEL, BCAT2, IGLL1, ARHGAP22, METTL5, SMAD6, COPS7A, PAM16, MZB1, APOC1, CRIP2, RMND1,
AP2B1, QDPR, DNASE1L1, POLR1D, RNASE6, SHB, RSAD2, SLC66A2, DET1, ATP6V1F, NDUFB7, HPGDS, CD4, GUK1, FAR2, NPY, ACOT13, ACAN, AP3S1, KRT19, LYL1, ZNF544, HS3ST2, SCRG1, CRLF1,
MN1, GCHFR, ASAP2, SLA, SCG5, ALG5, LY86, PECR, NNMT, FAAH, PLN, ACAA2, ZSCAN18, CST3, ZNF264, SLC27A2, SORT1, PPP3CA, MEN1, GSTO1, HOPX, RBX1, POLR2D, SEL1L3, MYO1D,
ASS1, TMEM140, CDH6, STON1, TFEB, ATP8A1, LTBP1, MYRF, LYPLA1, SERPINF1, DHFR, CD48, AP1S1, SNX11, SFN, MSLN, CACNA2D2, CLEC7A, ANXA4, LYRM4, LDOC1, KCNJ8, POLR2I, RBM34
